Organism: Homo sapiens
Source: Harmonizome dataset GEO Signatures of Differentially Expressed Genes for Viral Infections
Set type: virus perturbation
Association: gene-virus associations by differential expression of gene following viral infection
Measurement: gene expression by microarray

Increased expression (300):
ZNF655, WDR73, COPB2, CDT1, PNPT1, LMX1A, NUP50, MYO5A, RTP4, FFAR2, NSRP1, FMNL2, TIMELESS, IFIH1, ALG5, UBE2D3, UVRAG, SLC39A14, MTHFD2, RNF111, EIF2S1, CHIT1, KCNAB1, ALPL, CXCL2,
NCOA7, FZD5, OGFRL1, AP4E1, TMEM248, GBP4, MGAT2, FGD4, FKBP15, CIAPIN1, ASCC3, METTL1, ITPKA, NIPA2, TRNT1, ADGRE1, AGFG2, BEAN1, IFI44, MS4A7, CARHSP1, PPP2CA, C1D, TIMP1, CABLES1,
PPIL3, HELB, ADAR, SPRED1, SYT12, LOC101929327, MAFF, PLAUR, SLC5A9, IFRD1, NLRC3, SMPD3, FCGR1A, ATL3, PARP14, CLN8, SRXN1, IL6, BCL2L1, NLGN2, THOC6, UCK2, SOCS1, NFKBIZ, ATF6,
CXCL13, GTSF1, PTPRT, ATAD5, GRIK3, RAB10, SH3KBP1, ARHGDIA, MARK1, KLHL25, TMEM209, S100A10, INPP1, DIO2, GCA, TOR3A, RTN4R, RIGI, UBTD1, ENC1, TIMM10, SAP30, MORC1, GLDC, FYB1,
POLD3, GOT1, ERAP1, METTL4, RIOK1, PTPRH, NFYB, TANK, RPF2, STAT1, APOL6, GTF2F2, PSMB10, PEX13, SPTLC2, CLEC4A, NTRK1, SLAMF9, CNGB3, AIDA, OAS1, MLKL, MED12L, DDX60, COX18,
AHCY, CD180, CALCB, TNFSF4, PSMA5, GTF2F1, KBTBD8, PILRA, MAB21L3, LGALS3BP, SLC10A7, PDCD6, TSTD2, YTHDF3, OXSR1, KIF5C, MS4A6A, LGMN, ANKRD49, MPG, MRPL52, FOSL1, PSMA3, HAVCR2, IFIT3,
CA13, FABP7, GCNT2, DCTD, DCLRE1C, STAT2, RNF213, MAGOHB, ZBBX, LAMP2, CHIC1, TMEM171, IFIT2, GATM, XPO5, GGPS1, ARK2N, RIBC2, MRPL32, LNPEP, MAIP1, AIF1, TIRAP, CMPK2, AFTPH,
TIPE2, TASL, IFIT1B, PSMD12, SRSF2, FUBP1, SMOX, SENP5, PRSS22, CCNL1, C10orf88, ANXA3, CTPS1, DCAF13, TLR4, PSAT1, MAP3K8, CYSLTR1, PLEK2, PLIN2, GARS1, IL5, LY96, PRKAA1, SLC25A25,
GOSR1, PDLIM7, RRP15, GDF15, KRT20, INSL6, BLVRA, PICALM, C5AR1, ERI1, CLCN5, USP18, PCGF5, BAIAP2, ZNF18, PSMC4, LY86, PLAT, DDHD1, MBP, CHAC1, ANGPTL3, ZBTB6, HAND2, ZNF705A,
ARL14EP, UBE2J2, ART3, PSMA2, DDX21, APOC4, IFI16, TCEA1, LYPD8, OMG, GPR65, PDE10A, ECE2, BHLHE22, ZNF778, TUT4, GRM1, PLAC8, NAA20, ABL2, MMS19, GMPS, ANXA1, PKD1L2, PTPN22,
TMEM67, FMN1, NCS1, QTMAN, NAA25, PKM, CDK12, GALNT6, AXL, GALNT7, PKN2, ANKRD1, WDR3, SIRPB1, GPX6, PPP2R3C, CTSS, NAV3, SPRYD7, CHMP4B, EOMES, ITGA3, TAF1D, SELL, CD109,
SCN11A, HDGF, S100A6, TMED5, PCDH11X, HECTD2, CCT6B, LMO4, FAM90A1, CYCS, MYOCD, XAF1, CHL1, PMVK, TYW5, PPA1, SEC23B, SLC37A2, PIWIL2, CARS1, CYP1B1, NOL12, YPEL5, ATP13A5, GORASP2

Decreased expression (300):
PODXL2, EPDR1, KIF26B, GJC2, H2AZ1, MFAP2, FSD2, MCOLN3, MARVELD1, SCAI, SLC22A23, TRPC6, HEY1, OTC, KIFAP3, STARD10, PGRMC2, ARHGAP44, SLC67A1, HMGXB4, LAMA3, CYBRD1, HDAC10, PON3, OSBPL5,
LGR4, RGS6, ANTKMT, HYDIN, SEPTIN4, DPM1, RDX, SLC48A1, PIAS2, CLXN, TLCD4, BLOC1S1, TSPAN14, MRPL49, CNN2, ITGAE, STXBP4, PEA15, GLB1L2, KIF1C, SCUBE1, ENDOG, RPS14, ARMCX1, RPL23,
SHH, METAP1D, MYL12A, STMN1, SLC4A5, CTH, FBLN5, LRRN4, CYP39A1, SMAGP, HSBP1, DRC12, MR1, OGT, SSX2IP, FKBP4, CRYL1, CCDC60, DRC11, PCMTD2, HS2ST1, DPY30, DNAJC5B, CASP6, TMT1A,
PCNX1, SZT2, MYO6, ECHDC3, ZMAT3, ABCG5, PCDHB12, PPM1L, ATPAF1, RNF144A, RFTN2, GTF2H5, RECQL, ADAM33, PGBD1, CTSF, DHX57, LSM10, PPA2, CIBAR2, AKAP14, MTHFD2L, FAT3, ATR, HAUS1,
ZP3, CNTLN, PEBP1, TWSG1, UNC50, SCN2A, ME2, SSBP3, MAPK12, TMEM14A, SMYD3, RBM5, MED30, NR3C2, AASDH, SKAP2, ANKRD40, SLIT2, NCAM2, MMP28, THRA, ABCB9, C1orf35, SEMA4G, MLH3,
PCCA, SLC46A3, ACSL5, RTN1, PPIL6, ZFTRAF1, ANAPC5, TANC2, NCAPD2, CREB3L4, ZNF362, TRIM2, HMG20A, DYNLRB2, WWC1, CHST10, KLF12, ADGRE5, KBTBD3, EGFLAM, VPS28, MMP15, EPHB4, NAP1L3, AGFG1,
OLFML2A, BACE2, SDR39U1, TMEM59L, DUT, CNTROB, MSRB2, CFAP157, TSC2, TMIE, GALNT17, SOAT1, EIF4B, BBS9, LGALS4, APPL2, IFT80, KIF21A, CRYGC, MYCBP, SNAP47, PTPRS, B3GALNT2, TSN, MYCBPAP,
EML1, KIF27, TTC21B, NTHL1, CKAP2, TRIL, TSLIG3C, PLK5, PBX1, NCKAP5, GASK1A, SMO, FOXO6, ARRB1, DBNDD1, FGGY, FAHD2B, DLL4, ABCF3, SAXO6, CFAP96, FBXO3, DBH, FHIP2B, BTD,
PKD1, SLC36A2, WDR93, AHR, HOXA2, BMX, NTN5, FTSJ1, CYB5D1, SEMA3E, TRNP1, IFT25, TMEM218, FGFRL1, ANKMY2, CHSY1, MEOX2, FAM114A1, FAM161A, H2AZ2, IL11RA, CCDC146, EMC10, P2RX6, ADAM28,
KLHL17, TMEM163, SIAE, MTFP1, PMP22, CFAP57, SLC39A4, TXNDC17, TEKT3, CCDC157, PARD3, GAA, ZFR2, NEUROD2, DHRS7, MGST2, OCLN, FKBP3, LHPP, RGS11, RBPJL, BBS10, RGS7BP, ADGRL1, THBS3,
NUDT12, HELZ, STK33, CLEC10A, PRRC2B, PDK1, CDC42BPG, PGM5, HAUS4, CABP2, YIPF4, COA3, TXNL4A, PDE3A, RGS9BP, TEX9, PDE11A, LRRC1, WBP1, CASTOR2, CDKL2, CHCHD10, GLUD1, GFRA2, BKGD,
MGRN1, HNRNPH3, CHADL, AGBL1, NUCB1, PNMA1, SLCO5A1, MYH10, TMEM212, TMEM141, DHRS3, EPPIN, TTL, TNFRSF25, TRAPPC2, ZMAT1, CENPF, IFT70B, MAP4K2, PRPS2, GNG10, RASGRP3, RPL27A, NOP10, BAIAP2L1

Gene list: SARS-CoV MA15_Day2_None_GSE49262
Study: GSE49262
Link: http://www.ncbi.nlm.nih.gov/geo/query/acc.cgi?acc=GSE49262
